# LJP006 MCF7 24H-AZD-7762-1.11

Organism: Homo sapiens
Source: Enrichr library LINCS L1000 Chem Pert
Set type: genes differentially expressed after treatment with a drug or compound
Resource: https://clue.io/

Up-regulated or higher (60):
SAT1, HLA-B, CDKN1A, RGCC, C1QA, SLC67A1, ACKR3, CD163, FOLR1, GALNT6, IER3, HDAC6, OPHN1, SCPEP1, SCNN1A, GLRX, BBOX1, NQO1, CXCL10, H2AC6, TPCN1, RAP1GAP, HLA-F, ABCC3, ERBB2,
CDK5RAP3, CPE, CSTA, TRIM22, SLPI, DDIT4, PLEKHB1, CP, CD55, SULF1, NUCB2, RFX5, CCN2, MEIS1, VAMP1, RPS27L, GDF15, GADD45A, ME1, ZMAT3, PTGS1, GAA, SULT1A1, RAMP1, SPATA20,
FDXR, RNASE1, IGFBP3, EPHX1, H2BC5, DMAC2L, MS4A6A, DDB2, SELENOP, DUSP1

Down-regulated or lower (51):
ATAD2, BRCA1, CCL19, CCNA2, CCND1, CCND2, CCNE2, CCNF, CDC25A, CDC6, DBF4, DSCC1, DTL, EPB41L2, FBXO5, FEN1, FHL1, FZD7, GARRE1, GINS2, HSPH1, INPP4B, JCHAIN, KLHL21, KRT19,
LMNB1, MCM10, MCM4, MCM6, MELK, MSH2, MSH6, MYBL1, NPY1R, ODC1, PARP2, PIK3R1, PKIA, POLE2, RAD54B, RFC2, SATB1, SEPTIN11, SPINK1, STUB1, TIAM1, TMEM158, TMEM38B, TMEM97, UNG,
ZFP36L2
